Organism: Homo sapiens
Source: Enrichr library Disease Perturbations from GEO
Set type: genes differentially expressed in disease samples or models against controls
Resource: http://www.ncbi.nlm.nih.gov/geo/

Up-regulated or higher (358):
A2M-AS1, ABCA6, ACSL1, ADAM10, ADAMTS1, ADCY10P1, ADGRE2, AKR1C1, AKR1C2, ALOX5AP, ANGPT2, ANKFN1, ANKRD20A2P, ANKRD20A9P, ANKRD22, ANKRD36, ANLN, ANO3, AP1S2, ARHGAP36, ARL17B, ASPA, ATG4C, BAGE4, BCL2A1,
BMS1P1, C12orf75, C1QA, C1QB, C1QC, C3, C5AR1, CA10, CA2, CAB39, CALB1, CALB2, CAPN3, CARD16, CASP1, CASP4, CBR1, CCDC88A, CCL2, CCL3, CCP110, CD14, CD164, CDC42SE2, CDH19,
CEP170P1, CFH, CHODL, CHRM3, CLCA4, CLEC2B, CLMN, CNDP1, COCH, COL16A1, COL21A1, CP, CRH, CRHBP, CTSC, CTSS, CX3CR1, CXCL10, CXCL11, CXCR4, CYP51A1, CYTIP, CYTL1, DACH1, DACT1,
DDIT4L, DLEU2, DLG1, DOCK10, EBF2, EDIL3, ENPP2, EPB41L3, ESRRG, EVI2A, F13A1, FA2H, FAM13A-AS1, FBXW11, FCER1G, FCGBP, FCGR1BP, FCGR1CP, FCGR2A, FCGR2B, FCGR3A, FCGR3B, FGF14, FGFR1OP2, FKSG49,
FNDC9, FNTB, FPR1, FRYL, FTX, FUT8, GABRA1, GABRE, GAD1, GAPT, GATM-AS1, GDI2, GEM, GLTP, GPR137C, GPR160, GPR65, GPR84, GREM1, GSTT2, GUCY1A1, GUCY1A2, H2AC19, H2AC6, H2BC12L,
H2BC21, H2BC5, H2BC6, HAMP, HAPLN4, HERC2P9, HLA-DMA, HLA-DPA1, HLA-DQA1, HLA-DQB1, HLA-DRA, HLA-DRB1, HLA-DRB5, HPGDS, HPR, HPSE, HS3ST4, HSD11B1, HSP90AB1, HSPA1A, HSPA1B, HSPA6, HTATSF1, HTR2C, ID2,
IER3, IFI16, IL15, IL17RB, IL1B, IQGAP1, KANSL1, KBTBD2, KCNA1, KCNC1, KCNE4, KCNJ2, KCNJ3, KCNQ5, KDM5D, KIT, KRABD4, LAPTM5, LGR5, LINC00320, LINC01002, LINC01560, LIPA, LOC100129089, LOC100133583,
LOC100134822, LOC100190986, LOC100272216, LOC100288238, LOC100288320, LOC100288985, LOC100505937, LOC100506266, LOC100506395, LOC100506501, LOC100506922, LOC100507534, LOC100510495, LOC100510649, LOC100510692, LOC114224, LOC283516, LOC283856, LOC346887, LOC653602, LRP2, LRRC4B, LRRN1, LY86, LY96,
LYN, MAB21L2, MALAT1, MAN2A1, MAP4K5, MAT2A, MCTP1, MIR100HG, MLKL, MOG, MOSPD2, MS4A14, MS4A6A, MS4A7, MT-ND6, MTUS1, MYOT, NAMPT, NAPEPLD, NBPF20, NEAT1, NECAB1, NFIL3, NIBAN1, NPC2,
NPIPB3, NPTX1, NPTX2, NPY, NTS, NUDT3, NWD2, OLMALINC, OLR1, OR7A5, OSTF1, P2RX7, P2RY12, PCDH19, PCDHA9, PCDHGA6, PCK1, PCP4, PCP4L1, PDGFD, PEG3, PEG3-AS1, PENK, PHOX2B, PIK3AP1,
PIP4K2A, PLA2G7, PLAC8, PLPP2, PNISR, PNPT1, POU4F2, PPP4R3A, PRKXP1, PRPS2, PRUNE2, PSAT1, PTH2R, PTPRD, PTPRT, PVALB, PWAR5, PWWP3B, PXK, RAB33A, RAB3B, RANBP3L, RBBP5, RBFOX1, RFPL2,
RGMB, RGPD2, RGS17, RGS18, RNASE6, RND3, RNF139-DT, RPS4Y1, RSPO3, RYR2, S100A12, S100A8, S100A9, SCN1A, SCN1B, SELENOP, SEPTIN7-DT, SERTM1, SETP4, SLC17A6, SLC19A3, SLC24A2, SLC26A2, SLC2A14, SLC32A1,
SLC38A2, SLC5A11, SLC5A7, SLC7A3, SLITRK2, SMG1P3, SNAP23, SNX31, SORT1, SP1, SPHKAP, SPP1, SRSF5, SST, STAT4, STIP1, STX16, SYNDIG1, SYNPR, SYPL1, SYT2, TAC1, TAPT1-AS1, TAS2R10, TCERG1L,
TF, TLR2, TLR5, TLR7, TM6SF1, TMED2, TMEM135, TMEM144, TMEM235, TMSB15A, TMTC4, TMX1, TNFAIP6, TNFRSF11B, TNFSF13B, TPH2, TRIM2, TRIM22, TRIM59, UGT8, UNC5D, UPF2, USP31, VAMP3, VAMP8,
VCAN, VSIG4, VXN, ZFPM2, ZMAT4, ZNF300, ZNF514, ZNF782

Down-regulated or lower (242):
ADGRB2, ADRA2C, AGL, AGTR1, AJAP1, ANK1, ANKRD34C, ANKRD52, ANKRD6, ANO10, ANXA6, APLNR, APOC1, ARX, ASB5, ATP2A3, ATP6V0E2, BDNF, C19orf33, C1QTNF4, C2CD4A, CA4, CACNA1A, CACNB3, CADPS2,
CATSPERG, CBLN2, CCDC184, CCDC78, CCK, CCN2, CDC42EP5, CDH8, CDK5R2, CFC1, CHD5, CHI3L2, CHRNB3, CHSY3, CLEC3B, CLEC4GP1, CLSTN2, CNIH3, CNTN4, CORO2A, CRIP1, CSDC2, CT45A1, CTXN1, CUX2,
CYP27C1, DAPL1, DENND2A, DENND2B, DISP2, DKK1, DLK1, DRD2, DUSP4, ECRG4, EFHB, EGR1, EID2B, ELANE, EN1, ENHO, ENTREP2, EXOC3-AS1, FAM110C, FAM43B, FBXL15, FBXO16, FBXO31, FCN3, FGF13,
FJX1, FLJ16779, FLJ30901, FNDC1, FOXA1, FOXA2, FOXS1, FRMPD1, FST, FUT1, G6PD, GADD45G, GBA1LP, GBF1, GDF1, GDPD5, GFRA1, GPR26, GPR34, GPRC5A, GSG1L, GSS, GTF2H4, HES5, HLA-DPB2,
HRAS, ID1, IGFBPL1, IGLON5, INSM1, INSYN1, ISM1, ITIH4, KANK4, KCNJ5-AS1, KCNJ6, KCNQ4, KLC2, KLF4, KLHL13, KRT15, LDHD, LINC00261, LINC00326, LINC02716, LINC02899, LMO3, LMOD3, LMTK3, LOC100134317,
LOC100286925, LOC100288152, LOC100505656, LOC100506295, LOC100506935, LOC101929122, LOC285074, LOC399884, LOC441052, LOC729218, LPO, LRPAP1, LRRC3B, LRRC73, LYPD1, MAN1C1, MAP1S, MATN3, MEIS3P1, MIR4500HG, MIR9-2HG, MIX23, MRPL2, MYL9, MYOM1,
NAT14, NCAPG, NKD2, NR4A2, NTN4, NTSR1, OLFM3, OLFM4, OXTR, PAK6, PCDH8, PCSK1, PITPNM1, PLBD2, PMM2, POMZP3, PP14571, PPDPF, PPM1J, PROK2, PRSS23, PRXL2B, PTPN20, PTPRN, PYCR3,
PYGL, RAB3A, RAMP2, RASL10A, RBM3, RDH12, RELL2, RERGL, RET, RGS16, RIIAD1, RNF128, ROBO2, RPE65, RRAS, RSPO4, RTN2, SCG3, SCN3B, SDC1, SEMA3G, SEPTIN1, SHISA4, SIAH3, SLC10A4,
SLC30A10, SLC35D3, SLC39A1, SLC44A3, SLC45A1, SLC6A3, SLITRK4, SLITRK5, SMIM10L2B, SMPX, SOX18, SPINDOC, ST20-AS1, ST3GAL1, ST6GALNAC1, STIMATE, STYK1, SYT14, SYT17, TBL3, TCIM, TDRD9, TGFB1I1, TH, TMEM100,
TMEM88, TOX2, TOX3, TVP23A, TWIST1, USP20, VAMP2, VAT1, VGLL3, VSIG10L, ZAR1, ZDHHC23, ZMYND19, ZNF593, ZNF630, ZNRD2, ZP3

Gene set: Lewy body dementia DOID-12217 human GSE49036 sample 1067
Study: GSE49036
